Organism: Homo sapiens
Source: Enrichr library LINCS L1000 Chem Pert
Set type: genes differentially expressed after treatment with a drug or compound
Resource: https://clue.io/

Up-regulated or higher (48):
- ACAA1 (acetyl-CoA acyltransferase 1)
- AQP3 (aquaporin 3 (Gill blood group))
- BACE2 (beta-secretase 2)
- CCNB2 (cyclin B2)
- CDKN1B (cyclin dependent kinase inhibitor 1B)
- CLU (clusterin)
- CXCR4 (C-X-C motif chemokine receptor 4)
- CYFIP2 (cytoplasmic FMR1 interacting protein 2)
- DEFB1 (defensin beta 1)
- DHCR24 (24-dehydrocholesterol reductase)
- DNAJB2 (DnaJ heat shock protein family (Hsp40) member B2)
- EFEMP1 (EGF-like fibulin extracellular matrix protein 1)
- FGFR3 (fibroblast growth factor receptor 3)
- FOLR1 (folate receptor alpha)
- GLUL (glutamate-ammonia ligase)
- GPX3 (glutathione peroxidase 3)
- GSTM3 (glutathione S-transferase mu 3)
- INSIG1 (insulin induced gene 1)
- IQGAP2 (IQ motif containing GTPase activating protein 2)
- KIF5C (kinesin family member 5C)
- MAOB (monoamine oxidase B)
- MITF (melanocyte inducing transcription factor)
- MTSS1 (MTSS I-BAR domain containing 1)
- NFIL3 (nuclear factor, interleukin 3 regulated)
- NR2F2 (nuclear receptor subfamily 2 group F member 2)
- NUPR1 (nuclear protein 1, transcriptional regulator)
- PIK3R1 (phosphoinositide-3-kinase regulatory subunit 1)
- PIR (pirin)
- PMEL (premelanosome protein)
- RABGAP1L (RAB GTPase activating protein 1 like)
- RARRES1 (retinoic acid receptor responder 1)
- RBPMS (RNA binding protein, mRNA processing factor)
- RGS2 (regulator of G protein signaling 2)
- RHOB (ras homolog family member B)
- RPS27L (ribosomal protein S27 like)
- SAP30 (Sin3A associated protein 30)
- SERPINA3 (serpin family A member 3)
- SLC4A4 (solute carrier family 4 member 4)
- SQLE (squalene epoxidase)
- SYNE2 (spectrin repeat containing nuclear envelope protein 2)
- TMT1A (thiol methyltransferase 1A)
- TNFSF10 (TNF superfamily member 10)
- TNS1 (tensin 1)
- TRIM22 (tripartite motif containing 22)
- TRIM29 (tripartite motif containing 29)
- TSC22D3 (TSC22 domain family member 3)
- UCP2 (uncoupling protein 2)
- VAV3 (vav guanine nucleotide exchange factor 3)

Down-regulated or lower (76):
- ADORA2B (adenosine A2b receptor)
- AMIGO2 (adhesion molecule with Ig like domain 2)
- ARHGEF2 (Rho/Rac guanine nucleotide exchange factor 2)
- BAG3 (BAG cochaperone 3)
- BCL2 (BCL2 apoptosis regulator)
- BMP2 (bone morphogenetic protein 2)
- CCL20 (C-C motif chemokine ligand 20)
- CD200 (CD200 molecule)
- CDCA4 (cell division cycle associated 4)
- DUSP4 (dual specificity phosphatase 4)
- DUSP5 (dual specificity phosphatase 5)
- DUSP6 (dual specificity phosphatase 6)
- EFNB2 (ephrin B2)
- EGR1 (early growth response 1)
- EGR2 (early growth response 2)
- EGR3 (early growth response 3)
- EIF4A1 (eukaryotic translation initiation factor 4A1)
- EMP1 (epithelial membrane protein 1)
- ENC1 (ectodermal-neural cortex 1)
- EPCAM (epithelial cell adhesion molecule)
- EPHA2 (EPH receptor A2)
- EREG (epiregulin)
- EVI2A (ecotropic viral integration site 2A)
- FHL2 (four and a half LIM domains 2)
- FJX1 (four-jointed box kinase 1)
- FOSL1 (FOS like 1, AP-1 transcription factor subunit)
- HBEGF (heparin binding EGF like growth factor)
- HHEX (hematopoietically expressed homeobox)
- HMGA2 (high mobility group AT-hook 2)
- HOPX (HOP homeobox)
- ID1 (inhibitor of DNA binding 1)
- IER2 (immediate early response 2)
- IER3 (immediate early response 3)
- IL1B (interleukin 1 beta)
- ITGA6 (integrin subunit alpha 6)
- JAG1 (jagged canonical Notch ligand 1)
- KLF10 (KLF transcription factor 10)
- KRT18 (keratin 18)
- LAMC2 (laminin subunit gamma 2)
- LIF (LIF interleukin 6 family cytokine)
- LYZ (lysozyme)
- MAFF (MAF bZIP transcription factor F)
- MEF2C (myocyte enhancer factor 2C)
- MICAL2 (microtubule associated monooxygenase, calponin and LIM domain containing 2)
- MLLT11 (MLLT11 transcription factor 7 cofactor)
- MYBPC1 (myosin binding protein C1)
- MYC (MYC proto-oncogene, bHLH transcription factor)
- NOP2 (NOP2 nucleolar protein)
- NOP56 (NOP56 ribonucleoprotein)
- NRGN (neurogranin)
- PDE8B (phosphodiesterase 8B)
- PHLDA1 (pleckstrin homology like domain family A member 1)
- PHLDA2 (pleckstrin homology like domain family A member 2)
- PLAU (plasminogen activator, urokinase)
- PLAUR (plasminogen activator, urokinase receptor)
- PLEK2 (pleckstrin 2)
- PRSS3 (serine protease 3)
- PTPRE (protein tyrosine phosphatase receptor type E)
- SDC4 (syndecan 4)
- SERPINE1 (serpin family E member 1)
- SH2B3 (SH2B adaptor protein 3)
- SLC20A1 (solute carrier family 20 member 1)
- SLN (sarcolipin)
- SMAGP (small cell adhesion glycoprotein)
- SOX9 (SRY-box transcription factor 9)
- SPRY2 (sprouty RTK signaling antagonist 2)
- SPRY4 (sprouty RTK signaling antagonist 4)
- STX1A (syntaxin 1A)
- SYNJ2 (synaptojanin 2)
- TM4SF1 (transmembrane 4 L six family member 1)
- TMEM158 (transmembrane protein 158)
- TNFRSF12A (TNF receptor superfamily member 12A)
- TNFRSF1A (TNF receptor superfamily member 1A)
- TRIB3 (tribbles pseudokinase 3)
- WSB2 (WD repeat and SOCS box containing 2)
- ZFP36L1 (ZFP36 like 1 zinc finger CCCH-type)

Set: LJP006 MCF10A 3H-saracatinib-10
